Set: Trim24 knockout mouse GSE19675 sample 2030
Species: Mus musculus
Database: Enrichr library Gene Perturbations from GEO
Study: GSE19675
Set type: genes differentially expressed after knockdown, knockout, mutation or overexpression of the named gene
Resource: http://www.ncbi.nlm.nih.gov/geo/

Up-regulated or higher (341):
Cd164, Scp2, Stbd1, Ly6a, Cyp2d22, Apoc4, Hamp, Rpl28, Usp18, Cd81, Akr1a1, F10, Nudt7, Aldh8a1, Cdc50b, Acsm1, Psmb10, Sult1a1, Sumo2, Eif3f, Cd74, Tapbp, Rnf149, Fah, BC094435,
Cyp2c70, Tnfrsf1a, Lbp, Cyp3a41b, Stat1, Ifit3, Hsd17b6, Cfi, Gbp6, Arg1, Gm2a, Fgl1, Cat, C1qb, Tmem205, 9030619P08Rik, Agt, Cideb, Cbr1, Cyp2a5, H2-T22, Egr1, Ang, Ifitm3, Col18a1,
Ca3, F2, Serpina3g, Timd2, Higd1c, Samd9l, Ctsz, Rplp0, Psap, Gpi1, Tor1aip2, Xaf1, Cyp2d10, Neat1, Psmb9, Snx2, Hint1, Apcs, Cela1, Ifi27, Efhd2, Iigp1, Lpl, Igtp, Hsd3b6,
Psme2, Serpina6, Serpinc1, Ctsl, BC021614, Irgm2, Sdr42e1, Ifitm2, Actb, Cyp8b1, Serpina11, Serpind1, Spp1, Afm, C4b, C9, Bgn, Cp, C2, Gvin1, Cyp7b1, Lcat, H2-Q6, C1qa, Hsd3b3,
Pfn1, Rpl22l1, Gm10335, Tmem176b, Psmb4, Cyp4v3, Calm2, Rsad2, Tgm2, Rida, BC089597, Trp53inp1, Ugt2b5, Mt1, Gbp3, Gm5526, Ifi27l2a, H3f3b, Rps10, Serpina10, Rps29, Rnf213, Zfp36, Lgals3bp, Tmem176a,
Tmsb4x, Oas1a, Ethe1, C4bp, B2m, Cyp2c38, 1110059G10Rik, Gm12508, Lamp1, Kng1, C1ra, Zmpste24, Ndufa2, Aox3, Apol7a, Irgm1, Ndufa13, Sparc, Maob, Parp9, Stra6l, Igfbp1, Cfhr1, Serpinf2, Apoc2,
Gstp1, Cd52, Nmi, Vnn3, Tuba1b, Rbp1, Hamp2, Rnf125, Cyp2a12, Fam25a, Saa4, Rpl36a, H6pd, Ei24, Nherf1, Cd5l, Lgals9, Arrdc3, C3, Ly6e, Actg1, Pzp2, Ifit1, Serping1, Tm4sf4,
Itih1, Cdc123, LOC100503055, Clu, Ubc, Cyp2c23, Cfl1, Nat8f2, C6, Ppib, Gabarapl1, Mt2, Ptprf, Tgtp1, Cyp2d9, Msrb1, Hc, H2-T13, Cyp2b13, Depp1, Itm2b, Rgs16, Fam47e, Ifi47, H2-T23,
BC023105, Sult3a1, Lgals1, Rplp2, Ugp2, Bmyc, Obp2a, Mbl2, Gbp10, Sat1, Ifi44, H19, Pdcd5, Hpx, Akr1c19, Fbp1, Saa2, Comt, Rpl18a, Serpina1b, Acy3, Cyp1a2, H2-Q7, Rnh1, Gbp7,
Serpina3m, Sqstm1, Ctss, C1qc, Ambp, Plac8, Krt8, Ifih1, Saa1, Cxcl9, Parp12, Gclc, Ugt2a3, Wfdc21, F12, Col3a1, Vsig4, Laptm4a, Klf15, Ctsb, Bsg, Cdhr5, Bst2, Ftcd, Ifi35,
Fgb, Tpp1, Gm4076, Ces2e, Hgfac, Rplp1, Tfr2, Zfp445, Qprt, Anxa5, Ugt2b35, Psmc5, Echs1, Cyp3a11, Pnpla7, Scarb2, Shisa5, Dbp, Psmd8, Fabp2, Lcn2, Arhgdia, Clec4f, Ctsa, Gns,
Gckr, Proc, Rtp4, Grhpr, Dazap2, Atp5mk, Sdc1, Prdx1, Isg15, Agxt, Cfap53, Grina, Ahsg, Atp6v0c, Cldn3, Lrg1, MARC2, Sds, S100a11, Cst3, Ubxn1, Rac1, Atp1b3, Mup3, Tmsb10,
Pck1, Selenbp1, Ndufs5, Apol9b, Mndal, Fxyd1, Rgn, H2-D1, AW112010, Vtn, Ttc39c, Agxt2, Gm10268, Pcbp1, Ghitm, C1s1, Tmem19, Mbd1, Gls2, H2-K1, Irf7, Psme1, Apof, Zbp1, Gbp2,
Glud1, Ctnnb1, Glmp, Bri3, Hal, Aadac, Cyp2f2, Lgmn, Gpt, Gdf15, Fth1, Azgp1, Krt18, Xdh, Rtn4, Mpeg1

Down-regulated or lower (258):
0610005C13Rik, 1200015M12Rik, 3930401B19Rik, Aass, Abcb11, Abcc3, Abcd3, Abhd6, Acaa1b, Acaa2, Acad11, Acadm, Acadvl, Acat1, Acot1, Acot3, Acox1, Adh1, Adi1, Ahcy, Akr1c14, Akr1c6, Alad, Alas1, Alb,
Aldh1a1, Aldh1a7, Aldh3a2, Aldh6a1, Aldh9a1, Aldob, Amacr, Amfr, Apoa1, Apoa2, Apoa4, Apob, Apoc1, Apoc3, Apoe, Por, Asic5, Asl, Tat, Atp5f1c, Atp5mc3, Atp5pb, B230114P17Rik, Bckdhb, Bnip3,
C8g, Cd1d1, Ces1c, Ces1d, Ces1f, Ces1g, Chchd10, Cmbl, Cps1, Creg1, Creld2, Csad, Cth, Cyb5a, Cyc1, Cyp17a1, Cyp27a1, Cyp2c29, Cyp2c37, Cyp2c50, Cyp2c54, Cyp2c68, Cyp39a1, Cyp4a10, Cyp4a14,
Ddt, Dhtkd1, Dnaja1, Dpys, E430024C06RIK, Ech1, Eci1, Eci2, Eef1a1, Eef1b2, Ehhadh, Elovl5, Eno1, Eno1b, Ephx1, Ero1a, Fabp1, Fabp5, Fads2, Fasn, Fga, Fh1, Fmo1, Fmo3, Fmo5,
G0s2, G6pc1, Gapdh, Gcdh, Glo1, Glul, Cycs, Gm10293, Gm13363, Gm3579, GM3601, Gm8225, Gm9790, Gnmt, Gsta2, Gstk1, Gstm6, Gsto1, Gys2, H2-Q10, Hacl1, Hadh, Hadha, Hao1, Hba-a2,
Hbb-b1, Hhex, Hmgcs2, Hpd, Hsd11b1, Hsd17b11, Hsd17b4, Hsdl2, Hsp90aa1, Hsp90ab1, Hsp90b1, Hspa5, Hspa8, Hspd1, Hspe1, Hsph1, Idh1, Idi1, Igfbp2, Insig1, Itih4, Keg1, Khk, Kyat3, Lactb2,
Lap3, LOC100048884, LOC100503721, Lpin1, Manf, Mat1a, Mfsd2a, Mgll, Mtarc1, Mug1, Mug3-ps, Mup2, Mup7, Ndufb8, Ndufv2, Noct, Nrep, Hrg, Nsfl1c, Oat, Oaz1, Odc1, P4hb, Pah, Paics,
Pank1, Paqr9, Pdha1, Pdk1, Pebp1, Pex11a, Pgk1, Pgrmc1, Phlda1, Phyh, Pigr, Plcxd2, Plg, Rbp4, Pon1, Ptp4a1, Qdpr, Rdh9, Reep6, Retsat, Rnase4, Rpl12, Rpl26, Rpl35a, Rpl38,
Rpl41, Rpl7, Rpl7a, Rpl8, Rps19, Rps2, Rps25, Rps26, Rps28, Rps3a1, Rps5, Rps8, Cd36, Scd1, Selenop, Serp1, Serpina1a, Serpina3k, Skp1, Slc10a1, Slc22a1, Slc22a26, Slc25a13, Slc25a20, Slc25a47,
Slc27a2, Slc27a5, Slc38a4, Slco1a1, Slco1b2, Sqle, St3gal5, Stard10, Stard4, Stard7, Sult1d1, Sult2a2, Sult2a8, Suox, Me1, Tcl1b3, Tdo2, Tecr, Thrsp, Tm7sf2, Tmprss6, Trf, Ttpa, Tuba4a, Ugt1a10,
Ugt2b1, Ugt3a2, Uox, Uqcrc1, Uqcrfs1, Urah, Vcp, Vkorc1
